# GSE114013,GSE114014 1 V 4 ITRACONAZOLE HUMAN (part 2 of 2)

Organism: Homo sapiens
Source: Enrichr library RummaGEO DrugPerturbations 2025
Set type: genes differentially expressed after treatment with a drug or compound
Resource: https://rummageo.com/

Down-regulated or lower, continued:
ZFP14, CASP4, ZNF429, VPS50, NT5E, DPF2, PCM1, ZNF493, PCOLCE, LAMTOR1, EPHA1, ZNF3, RBP5, NID1, ERC2, AHNAK2, ZNF70, AK2, SGTB, MED10, SEMA3D, SANBR, AP3M1, ENAH, TRERF1,
ZNF573, CD81, RNASEH1, CADPS, TMTC2, MID2, VWDE, ZNF93, FGGY, RBM6, EIF5A2, ABT1, DRAP1, THOC1, PGGT1B, HDLBP, DNAJC19, PSMF1, LCA5L, RBPMS, SLAIN1, DCAKD, DHRS1, ADAM9, RAB27B,
DPCD, IQSEC2, CXCL3, LRRC2, WDR27, TMEM128, ZNF717, MPV17, NMNAT2, FOXP2, PPIL1, RAB3D, PSMG4, STK32C, IFRD1, RAB4B, BEST1, XK, FUT4, LPAR6, TMEM168, VPS52, CABLES1, BUD31, COPS4,
PIWIL1, MBOAT1, PTP4A2, GLB1L, ATG13, VILL, TMEM131, FAM167A, PCSK4, NBPF12, CPLANE1, IRS1, DLG1, CDC42EP1, SATB1, FABP2, PHLDA2, CHP2, EPB41L4A, DIXDC1, KIF13A, AGTPBP1, CEP126, EEF1E1, SIRAL2,
MAPK12, EED, ISL2, GATB, COG2, NECTIN3, TMTC4, PPM1K, CA8, DCUN1D1, KLHDC8B, MIX23, RASSF10, NR2F1, TMEM39A, BRD9, FAM86B1, HDHD5, VGF, C2orf72, SLA2, C19orf33, EXD2, OSBPL2, SPATA18,
PLXND1, GNG5, CHMP2B, NEURL4, IFTAP, ANKRD49, GRAMD1B, DDX39B, DCBLD2, TTL, RAB30, PMS1, SUB1, PLTP, NAA20, SPACA9, EGLN2, MYL12A, DSC3, DXO, AK8, DENND2B, TPCN1, GMEB2, PITX1,
THEM4, TXNL1, MKKS, POLK, PDCD6, MEN1, B4GAT1, CGAS, SLC50A1, BCKDHB, CAPRIN2, IFT57, CCSER1, CLSTN3, ACTR3, TM2D1, LAMP3, FAM149B1, DHRS9, PIK3C2A, SNX24, LMTK1, RAB6A, CD163L1, ANKMY2,
ZC3HAV1L, SYTL2, WDR43, MRGBP, CXCR4, FHIP2B, EXOC1, GSTT1, CNOT11, SENP7, PTPN21, PAX5, TRIM68, DNAJB11, SPTBN2, ING1, CLDN7, NPIPA3, PGGHG, GTF2H4, QKI, KCTD20, NDEL1, LRRC8D, POLR3F,
DNM1, POLR2G, CCDC43, GPRIN3, ZFP30, MOB4, WDR91, TMEM47, SPATS2, PCOLCE2, C6orf62, BLCAP, TMEM205, PNPT1, GPSM1, GCFC2, MPPE1, CWC22, MCUR1, SNX5, CCL20, PLSCR4, MYH10, NEDD8, ARHGEF2,
RHOQ, GALNT5, VASP, DNAAF4, TTI1, POTEI, CCDC191, CDKL1, ZNF284, LMO4, TRIM9, OTUB1, SPIRE1, HEMK2, POLG2, PEAK1, MIPEP, MICAL1, YEATS2, ZNF675, FBXO7, PCDHB8, RASSF3, AP2A2, ZFAND3,
TRIM6-TRIM34, SLC12A9, ST3GAL5, EN2, NKAPD1, HBEGF, KCTD9, RORA, PAFAH1B2, DOCK7, TUSC1, NUCB2, ZC3H12C, TRPT1, ZNF100, VPS8, CHURC1, ESYT1, KRTCAP2, CENPU, PHLDB2, DUSP8, PALS2, PTPN20, DENND11,
PINX1, ZIC2, BAIAP2L1, RPS10-NUDT3, CPSF3, RGMB, ADAM22, SDC3, PSMD4, PRKAG2, CTR9, SLMAP, GBA2, AIF1L, CXCL11, SSB, CRACR2A, TADA2A, B4GALT6, PCCB, SERPINB1, SPICE1, MAK16, ZNF585B, ERG,
FIS1, NOL10, POLR1D, SAV1, PRKAR2B, MAP4K4, ZDHHC2, HDAC1, DDHD2, TBC1D1, NRBP2, SH3BGRL, RB1CC1, CHMP1B, AGER, ZMAT3, ZNF761, JOSD1, ATP5PF, NAIP, TOX2, SNX19, COPRS, SEMA3A, CHID1,
CFTR, SLC66A2, MGAM2, RWDD2A, PIP4K2A, GMDS, ACTR5, DHX16, SPON1, ZNF736, ZNF397, CCDC88A, TMEM237, LARS2, ZNF329, SMIM30, GAB2, RASGRF2, MDK, UCHL5, ERCC8, USP40, PRKRIP1, SGPP1, CREB5,
GPR180, TXNDC15, ELL, EI24, UTP3, OXCT1, STEAP1, BTNL9, TARS1, TPP2, COQ2, IFT88, CTDNEP1, BAG2, NSUN2, COPS5, NPIPA2, WARS1, VPS37C, MED19, ZNF486, LAPTM4B, GPR158, NHP2, JRKL,
ACSL4, CNOT7, DROSHA, SEC22A, EPB41L3, JUN, HIKESHI, NAPRT, ARHGAP10, PMEL, DNAJC5, NUMBL, UBE2K, MMP1, ECT2, PSME2, GPALPP1, CYSTM1, CMTR1, GSTP1, ACADVL, BEX2, CLASRP, SWAP70, COA1,
WRN, NDRG3, NFYA, TEX10, TPGS2, ANXA1, ZNF790, MUC2, TMSB10, ZNF696, RBM3, ALS2, BIRC3, PVR, TECPR1, TRAM1, AGR2, ARHGAP29, KCTD15, THAP12, YIPF1, SCAND3, GREM1, TTC6, SOAT1,
LRRC73, SCG5, SIRAL1, FAM171B, EIF5AL1, RNF13, ZNF740, RIMS3, HACE1, PROCR, TNFAIP1, SLCO1B3, NEIL2, PRR13, GULP1, ATP7B, BZW1, CCZ1B, ACE, EFR3A, SCG2, KIDINS220, BRCA1, MTRR, KLHL23,
NOP14, TUBG2, TGFB1, RNF125, AGPAT5, KPNA1, ATP6V1E2, KIAA0753, SLC4A3, APOBEC3C, TOR4A, TTC9C, SSR1, PARL, KLF9, ZNF66, CTNNBL1, THADA, TES, ZNF133, SLC25A36, CES2, SMAD5, YWHAH, TUBE1,
IFI27, FBXO41, SOD3, MARK1, RRAS2, MAP4K3, TRIP6, RBX1, RELCH, BDKRB2, SSX2IP, DPM1, TBC1D19, PLPP5, NEK3, R3HDM4, PPM1L, VANGL2, RAB10, NDUFAF3, PSIP1, ZFYVE28, LCN2, TMEM256, SLC23A1,
DAPK1, BLOC1S5, CCAR1, POLR1F, TRA2A, RGS16, GIPR, XRN2, HHEX, ARV1, BHLHA15, NAA40, USP45, MAP2K4, ATOSB, WDR72, ELMOD2, METTL6, SLC2A10, NIPSNAP1, SETD7, ZC3H7B, SLC66A3, FZD2, MNX1,
CDK2AP2, WBP4, FAM3B, APLF, FAM204A, CDKN2B, UGT1A10, CENPE, E2F5, MED4, WDR46, ARHGAP45, CETN3, LXN, TRPM2, TMEM170B, DNAJC22, TMEM132A, BLVRA, ZNF678, CCDC110, EPHA10, TMEM120B, PCDHB11, MRS2,
ATG4C, PAIP2, SEMG1, UBA5, RTN4RL2, PLCL2, RBP4, PODXL2, SLC46A3, RAP2A, HAAO, SLC9A8, FEZ2, PLCG1, BLOC1S6, STX5, SPATA31H1, LZTFL1, RIPK2, HMGB2, GRIK5, SLC25A21, PPFIBP1, TTK, TFAP2A,
CCDC50, PIAS3, VWA7, STX3, CLCF1, FZD9, MS4A8, HMGN1, LUZP1, POLR2B, TANC2, CLCN3, IL17RC, YIF1A, RIPK1, TSEN15, STX7, RER1, ZNF501, CFAP298, LRRC37A3, KIF9, KCNQ4, PPP1CA, SEC23B,
ROBO1, TBC1D20, FARSB, IFI16, MLF2, CYB5R5, FAM131A, FOXJ1, EXT1, SEMA4F, IFT70B, BPGM, ZNF738, ERI1, DOCK5, TPD52L2, PDPK1, PUDP, BLTP3A, KLHL29, ARHGAP39, CARD6, TNFSF13, TMEM126B, HARBI1,
REEP4, RAC2, WNK4, AGTRAP, GPS2, GRB10, STX1A, MAFK, MRPS31, F3, GALNT1, BATF, FAAP20, PRKACB, USP28, BEX5, NMT1, TIMM23B, MITD1, OTC, SEC11C, TSPAN8, RNF114, PPP1R13B, CRCP,
MFSD6, HEATR3, TSSK6, DEPDC4, KDM3B, ASCC2, SLC25A29, ATG12, ANKRD36, DENND5A, DYNC2LI1, DARS1, ABCC3, GASK1B, ZNF879, DAGLA, WASHC2C, CDCA2, XPNPEP1, RASSF9, MRPS10, SPATC1L, TMEM198, ZBTB49, SMPDL3B,
SP100, GPX8, CLDN2, ZC3H12D, MEX3A, ITM2C, TMPRSS4, TUBB2A, SIDT1, RABEP1, CFAP36, VIPAS39, CCDC34, RNF121, SLC43A1, U2AF1, NOL7, FUT8, LSM14B, MSANTD2, SEPTIN10, CFL2, DBR1, RUNDC3B, METTL4,
CBY2, RTN4RL1, FSCN1, ZNF566, DPYSL2, CCDC68, CYB5D1, SLC9D1, DCUN1D5, TSG101, RASEF, FHIP1B, CARD16, PSMD14, POU2AF3, SLCO5A1, ANXA3, ARL14, NDUFA5, ZBTB22, CARMIL1, MPHOSPH8, PDGFC, SF1, MTMR2,
GTF2E1, RBM28, ADH6, PPME1, TCF25, IFT80, GLO1, GTF2F2, LYPD4, ALKBH8, AASS, ZNF391, DLGAP4, DMRTA2, ALS2CL, SLC27A1, IFITM3, CFAP251, EXOC3, NARS2, RARRES1, CCDC25, KCTD14, C6orf141, TMEM135,
NSUN7, DMBX1, PALLD, RUBCN, TERF1, ATP6V1C1, TRAPPC4, MYNN, GYG2, BOK, ARHGEF28, TXNDC17, PCBP4, ZNF234, NINL, SLC7A2, RBM42, NOP58, FERMT1, HEATR5B, CIBAR1, GK5, KMT5B, RAMP1, MSANTD4,
NDUFAF6, KLK8, SGSH, CLBA1, STXBP6, LRRC3, SELENON, RHOB, DMTF1, DPH3, RIN2, EBF4, SLC25A15, SERAC1, N4BP2L1, FAR1, ZIC5, ZNF506, C11orf58, FKBP2, RNF214, IL1R1, RXRB, ZNF583, LRATD2,
NOP56, CEP290, LDHD, GIPC2, PBX2, PAICS, KITLG, ZNF558, LSM8, INTS3, PRKX, ATP6V1D, GRHL1, SH2D3A, CD302, ARHGAP44, CD47, LEPROTL1, HMBS, ZNF320, EHD2, MARCKSL1, ASPHD1, RPF1, PIAS2,
UBE2V2, TRIM5, TRMT44, PTGR2, MCCC1, PHF20L1, EHBP1L1, POLR3G, U2AF1L4, PPP2R5B, CBR4, RTN3, BTC, PTRH1, ANKMY1, CEP170, SSR3, DTD1, METTL27, VHL, GRSF1, RFC4, SLC9A7, SYVN1, LCN15,
GPAT4, ARMCX3, UBA6, EIF4A1, NUB1, RASSF6, SNRNP48, MYRF, DPY19L1, ITFG2, PCDHB2, MED14, GCAT, ATG7, LIMD2, CHRM1, IFNAR2, ARHGAP31, FRMD8, DTNA, TRIB3, RUVBL1, TCIM, IRF7, FASTKD1,
CDS2, CAB39, ORC5, PCTP, ZNF514, LIF, PDE5A, TMEM234, ARHGEF40, UBE2Q2, ZNF875, P2RY8, AXDND1, MAT2B, MAGOHB, FBXL2, ENY2, CCT5, KCTD1, CDH19, TTR, SEPTIN6, TCEA1, FBXO25, SERPINB8,
CNOT12, ZNF827, ST6GALNAC1, CDC25B, ALMS1, GFM2, IFT22, CARS1, ZNF680, DUSP4, DGLUCY, DBF4B, SPRYD7, TSPAN17, MTMR6, PCDHB9, ZSCAN12, TMOD1, ARMCX6, EDAR, PAPSS2, UTP6, FAM89A, LURAP1L, NUDT22,
ALDH1L2, UBE2E1, AGPAT1, HOXB3, SLC6A8, KCNS3, LIN37, IMPDH1, ALDH3A2, PTDSS2, RSPH1, CLDN12, SNRPC, THUMPD3, RYK, USP49, BIVM, ZNF607, ACOX3, ABCB4, RCAN3, NDNF, ALCAM, DDX27, UFM1,
ANXA4, SMARCA1, ACAD11, FAM76B, FEZF1, PRKAA1, ZW10, PARP4, CBX3, DACT2, RALGAPB, RAB29, BNIP3L, GSTA4, KCNH2, PNMA1, GTF3A, BHLHE41, ARHGEF37, RPAP2, MINPP1, AP3M2, SERPINB6, SMARCB1, MGST1,
DNAH7, AREG, ATXN7L3, ACKR4, ZDHHC5, MS4A15, DERL2, LTO1, NFIB, CYP4X1, ATP2C1, PCNP, ATF6B, TRMT13, NTN1, ERRFI1, URAD, GPC4, PCYT1A, PLRG1, PIK3C3, C1orf115, SYT1, EIF5, CAV2,
SDCBP, BET1, CHD6, SPRED2, BANK1, GTPBP2, RAB6B, WHR1, STX19, SNRPD2, PSMG1, CWC15, OBI1, TAF10, NRN1, SIAE, RTN2, PPP2R2A, FANCF, CCDC174, FAM133B, ADH1C, SOX7, MFN1, STRADB,
CALB2, BAHCC1, TPD52, ETAA1, NFIL3, RPS21, CHGB, PPP1R11, ZRANB2, DDAH2, SKIC3, CELF5, LYSMD2, TRIM24, PFN2, LY6G6C, STK4, MLPH, DCUN1D2, POGLUT3, TAPT1, ABHD16A, C1orf21, PCSK1, CCDC112,
CES4A, RNF144A, ZFAND2A, IKBKB, ERN2, MTMR12, PLCD3, ACP6, ONECUT2, ZNF7, SRSF10, D2HGDH, DMKN, EML4, DEK, POLD4, PSMA7, ADM2, NF1, OARD1, ZNF681, PKN1, RPP40, GTPBP10, PTBP2,
CEP170B, TMEM14B, UQCC3, TOGARAM1, N4BP2L2, DBNDD1, AASDHPPT, NATD1, PLCB1, ARPC1A, SSBP1, FAM8A1, BTN2A2, NARS1, ZNF76, LTBP4, LEF1, PIGP, HIBCH, MANEA, IDH3B, MYSM1, CEBPD, COG5, CEP295,
PLCB4, TRIM36, COMMD2, UBE2H, RNF145, KIFAP3, FIG4, SEZ6L2, PPP6R2, RBM43, EIF1AX, SNRPN, CXCL1, B3GALNT1, ERO1B, CSNK1E, ABCG2, CCNP, LRRC40, ZNF655, HSPA13, MICAL2, SNRPB2, DESI2, CYP2R1,
ZNF107, CMBL, C6orf89, ARHGEF7, SDCCAG8, AKT1, TMEM138, OCIAD2, MRTO4, TMCC3, HOMER1, SDAD1, TIMMDC1, RAD18, PITPNM3, TRAPPC6A, SHC1, SLTM, BBS7, RBM25, TMEM107, CDCA7, MFGE8, POLI, SLC35C1,
SMIM19, CLIC1, FAM13A, PAK1IP1, ACTL6A, CBX6, BTG3, GOLGA8B, KIAA1549L, EXTL3, KDM5B, NAPB, PDLIM7, MAP3K10, SCO1, XPO7, EBNA1BP2, TPMT, NIN, MRPL47, CSPP1, SYT17, IFT43, UBLCP1, TMEM161B,
STOM, ZNF623, CXCL2, DPAGT1, BRIX1, TSPAN3, ACAD8, SERPINA2, PISD, DHX35, UBE4A, MNAT1, TRMT10B, ITSN1, IFT54, ARFGAP1, ZNF496, HBA2, TRIB1, MFHAS1, PGPEP1, PRAG1, FILIP1L, ZSCAN16, WSB1,
SIMC1, CAPZA2, EIF4EBP1, ING5, RIN3, MAVS, PCDHAC2, SSPN, PRSS16, IL32, UCKL1, SPINK5, ARGLU1, SLC17A4, TAX1BP1, ITM2B, PGAP4, LRRC8E, SH3RF3, PMS2, SCAF1, SMKR1, CMTM7, GK, TFDP2,
PHF21A, PBK, ISOC1, CNIH4, HAUS6, SMC6, ARHGAP24, ERICH1, NUP88, WDR5B, SEMA4C, CD99, SBSPON, TGFBR2, GPR37, PRPF19, TSPO2, RMP64, MYL12B, VARS1, ARHGEF25, PKP4, PLAAT2, GOSR2, GRB14,
CDC27, LARGE2, E2F3, TRPC1, TMEM92, TXNDC9, DYRK3, RALGAPA2, PDZK1IP1, TCF7L2, TSPAN5, THAP6, FARP2, DNAJC21, LRP3, IQGAP2, IGSF9B, PLAAT3, MTG2, TAGLN, ZNF322, FIP1L1, SH3RF2, SPA17, RGL2,
SFI1, CYP2J2, KCTD11, ELL2, TGFA, SMOX, H1-0, CA2, RCHY1, SENP2, BPHL, DNAJC6, ZKSCAN5, NRAS, ARVCF, FNBP4, S100A14, ZKSCAN8, PDE8A, ARSL, SLC30A9, UNC13D, DHX33, FBXO36, INTS6,
MRPL23, ATG3, RNASEH2B, ZDHHC23, ATP9B, MATCAP2, SCIN, DNAJC15, TMEM150A, KCNK6, ECI2, MYO6, PARVB, NEUROG2, CBX7, DARS2, UEVLD, SSH3, TTC33, MALL, CEBPG, FCGBP, DENND6B, GTF2H2C, CEP89,
MSH5, COMMD3-BMI1, PICALM, OSR1, MAD1L1, DSTN, INPP1, CSTB, SPIDR, CRLS1, ITGB5, PAIP1, RABL3, USP33, SEC61G, USP14, AAK1, CSNK2B, METTL2B, TBCEL, CELF2, PPP2CB, CTTN, EVA1A, OTUD6B,
SUPT20H, AEN, MORC4, UGT1A1, S100A11, OTX1, WASF1, HRNR, ADISSP, RFT1, LIMA1, SLPI, AP1S3, KIF7, CYB5A, ZNF195, GARS1, FER, PRKD3, RSRC1, IL1RAP, ITGA9, EPHB4, ARTN, PRKD1,
TRNP1, TFG, NDUFAF7, ACSS1, RPUSD3, NCS1, ARL4C, ZNF383, TFB1M, RCAN1, KRR1, GRIN2D, ZNF571, NAP1L4, REXO2, RIOX2, TRAPPC2, FAM20C, ANKRD42, LRFN4, SLC30A6, PLEKHM1, ATP5IF1, SEH1L, CAPN12,
BET1L, PRKD2, ABLIM3, TMEM171, TYW5, FRMD3, CCDC159, HGSNAT, GFM1, PNRC2, RPE, STAT1, MTCH2, LPIN3, KANSL1, TGIF1, MARCKS, GPCPD1, UCHL3, LIG4, FUT3, HSPA4L, TNFRSF18, CAMTA1, ARFGAP2,
CRYZL1, SLC49A4, TPBG, ARFGAP3, CSNK1G3, ENG, CHCHD7, DNAJC28, ZNF184, ZMYM2, COA4, IL1RN, DIP2C, LCLAT1, ZDHHC24, VPS72, DTNB, KAT6A, POU2AF2, SNRNP27, ZNF737, ERLIN2, FRY, REPS2, TBC1D22B,
SMIM44, UBE2F, CLIC4, ZNF844, ANKH, SGCE, TRMT6, EXOC4, TBC1D7, ABCC4, LIN7A, IFT74, SLC44A5, PHACTR4, PRXL2B, DTNBP1, VPS54, IPO4, HDHD2, FYRD1, MATN2, CDKN2A, TMEM14C, GCA, SESN2,
UTP18, PREPL, LANCL1, FASTKD3, VSNL1, NAA50, HINFP, WDR70, TNFRSF11A, ZNF260, KBTBD11, FAM114A2, THBS3, DCUN1D4, PRRC2A, CWC25, DUS4L, MCPH1, TMEM131L, PFDN6, SYNGR1, DAXX, SERTAD4, TNK1, DYNC2I1,
BPI, LACC1, HLTF, SAMD4A, TRABD2A, ITGAM, TRIM39, CRYBG3, GLI1, FUBP1, C3orf52, SLC22A3, WNT10B, TMEM14A, TCFL5, NFRKB, STK35, EFNA5, KIF2A, NPR2, PYGB, ABI2, RGS9BP, EFTUD2, RBM4,
WDR48, GJA3, NFKB2, NREP, ZNF862, SLC35D1, CPSF4, NLGN2, ZNF254, DNAJC10, BUD23, NELFE, CCDC90B, CEP85L, VDAC3, TP53RK, GALNT11, EDEM2, VPS16, STT3A, DPP3, MRPS9, NPL, PKDCC, STK39,
MAL2, CEP164, VPS45, INO80C, ZNF783, MXRA7, ART5, LYZ, AHR, RUMY2, TRMT10C, PACRGL, TSPAN31, MAP3K1, WDFY2, EGLN3, LCA5, CCN6, PNPLA2, U2SURP, GJB2, NPIPA9, SNUPN, EPB41L2, DBN1,
ZNF641, EXOSC8, ARHGAP42, USP25, GINS1, ARMC9, ATIC, MOB3B, ZBED5, PLPBP, TRIM41, POMP, ALOX5, LDLRAD3, KIFC2, ZNF83, TRAPPC1, CNTROB, RIOK1, ZSCAN26, P3H2, KPNA7, ZNF395, PRPF40A, PLA2G4A,
EFNB3, DBNDD2, ICE1, PEAR1, EREG, SMC4, MTARC2, CDON, FLRT3, MB, PNMA2, TMEM106A, PES1, CDCA7L, CYB5R2, PIGF, INTS4, TCEAL9, RAI14, RIMOC1, UBXN2B, ZNF91, SAMD12, SPATA6, POTEF

Study: GSE114013, GSE114014
